Organism: Homo sapiens
Source: Harmonizome dataset NIBR DRUG-seq U2OS MoA Box Gene Expression Profiles
Set type: drug perturbation
Association: gene-drug perturbation associations by differential expression of gene following drug perturbation
Measurement: gene expression by RNA-seq

Increased expression (6):
- UQCR10 (ubiquinol-cytochrome c reductase, complex III subunit X)
- RPLP2 (ribosomal protein lateral stalk subunit P2)
- FAU (FAU ubiquitin like and ribosomal protein S30 fusion)
- TMSB10 (thymosin beta 10)
- POLR2L (RNA polymerase II, I and III subunit L)
- MYL12B (myosin light chain 12B)

Decreased expression (3):
PMEPA1, SERPINE1, ZNF598

Gene set: CB-82-BV25_0.01uM
Dose=0.01uM, [4-(2-Acetylamino-2-{1-[2-carbamoyl-1-(3-naphthalen-1-yl-propylcarbamoyl)-ethylcarbamoyl]-cyclohexylcarbamoyl}-ethyl)-benzyl]-phosphonic acid, Grb2 SH2 Domain Inhibitors targeting GRB2, PTK2B, PTK2, PTK6, PTK7 (Novartis, 10699955)
Link: https://pubchem.ncbi.nlm.nih.gov/compound/10699955
